Organism: Homo sapiens
Source: Enrichr library LINCS L1000 Chem Pert
Set type: genes differentially expressed after treatment with a drug or compound
Resource: https://clue.io/

Up-regulated or higher (36):
ADCY2, ALDH18A1, APOE, ATAD2, ATP2A3, CCHCR1, CGA, EDNRB, GAPDH, GFAP, GGCX, IVD, KBTBD11, KCNK5, PLOD2, PLP1, PLS3, PLSCR2, PLSCR4, PLXDC1, PLXNA1, PLXNB1, POP5, PTBP2, RFPL2,
RFX1, RNASEH2A, SIKE1, SLC22A1, SLC29A1, SLC30A10, SLC38A6, SPPL2B, SRPK3, TAOK2, ZNF232

Down-regulated or lower (21):
- ASIC2 (acid sensing ion channel subunit 2)
- ASS1 (argininosuccinate synthase 1)
- ATXN7L1 (ataxin 7 like 1)
- BBLN (bublin coiled coil protein)
- BBS4 (Bardet-Biedl syndrome 4)
- BZW1 (basic leucine zipper and W2 domains 1)
- C2orf68 (chromosome 2 open reading frame 68)
- CCND3 (cyclin D3)
- CD55 (CD55 molecule (Cromer blood group))
- CHML (CHM like Rab escort protein)
- CLDN11 (claudin 11)
- CLDN7 (claudin 7)
- CREM (cAMP responsive element modulator)
- DUSP4 (dual specificity phosphatase 4)
- EHD3 (EH domain containing 3)
- ERAL1 (Era like 12S mitochondrial rRNA chaperone 1)
- HNRNPH2 (heterogeneous nuclear ribonucleoprotein H2)
- L1CAM (L1 cell adhesion molecule)
- NELFB (negative elongation factor complex member B)
- TBP (TATA-box binding protein)
- TM9SF3 (transmembrane 9 superfamily member 3)

Gene list: CPC007 PC3 6H-BRD-K86456986-10.0
